# erythromycin-2010

Organism: Homo sapiens
Source: Harmonizome dataset CMAP Signatures of Differentially Expressed Genes for Small Molecules
Set type: small molecule perturbation
Association: gene-small molecule associations by differential expression of gene following small molecule perturbation
Measurement: gene expression by microarray

Increased expression (98):
ACAN ACTR3B ADCY9 AP5Z1 ARHGAP33 ARHGEF16 ARR3 ASIC1 ATP2C1 B4GALT1 BBOF1 BICD1 CACNA1I CDC42BPA CHKA CHRNA6 CIDEC CLN8 CMTR1 CYB561 DBF4 DUSP13B DYRK3 E2F1 EHD1
ERCC8 FASTK FBXO21 FBXO42 FCN2 FUT8 GGA1 GLRX3 GMEB2 GPX2 H4C11 ICAM2 IDH3G IDS INSIG2 ITPKB ITSN1 KIZ LAIR2 LAMA4 LARP7 LETM1 LHFPL6 LILRB1 MED27
MED9 MIP MOB3B MSL3 MYCL NELL2 OR12D2 PCSK1N PDE4D PENK PKD1 POLD4 PPP1R7 PRDX2 RAB4B RFNG RPL13P5 SHFL SLC25A23 SLC35A3 SLCO3A1 SMAD5 SMAD6 SOCS5 STAP2
TMEM161A TMEM74B TMT1A TNFRSF21 TNFRSF8 TNFSF10 TOM1 TRAF6 TRD TTLL4 TUFT1 TWF1 UBL3 UBTF WRN YIPF2 YWHAH-AS1 ZNF175 ZNF224 ZNF408 ZNF473 ZNF500 ZNF721

Decreased expression (98):
ABCD3, ADAM15, ADAMTS9, ADGRE2, AIDA, AIRIM, ANKRD40, ASCC1, ATAT1, AUNIP, BCORL1, BLMH, C1GALT1, CASP8AP2, CCP110, CD151, CDKN1A, CEP72, CNP, COMMD8, CPOX, CTNNAL1, DDB1, DENND1A, DNAJB14,
DPY19L4, EDAR, EDEM1, FHIP2B, FUBP3, GALNS, GATC, GBA1LP, GMEB1, GTF3C5, H2BC21, HLA-DRB1, HSD17B4, IFIT2, ITPKC, KATNBL1, KCNMB1, KCTD5, KIAA0894, KIFAP3, KPTN, LACTB2, LOC440434, LZTR1, MAGT1,
MEAF6, MFSD12, MGAM, MPDU1, MPP3, MRM3, MSRA, MTERF1, NCAPH, NDE1, NEK11, NFKB1, OGFRL1, PAQR3, PDSS2, PEX12, PIBF1, PIGL, PPRC1, PRKAB2, PTPN9, RAB5B, RCBTB2, RNASE6, RNF146,
RPRD1A, RPS6KA4, RPUSD2, SMAD7, SMU1, SPON2, SPR, SPX, SRBD1, SYNGR2, TCTN2, TFB2M, TMEM158, TMEM243, TOB1, TRIM8, TSLIG2, TSPAN14, TTC23, TVP23B, TYW2, WDR43, ZNF32
